Gene list: Daunorubicin-1.5 uM in DMSO-Rat-Primary rat hepatocytes-1d
Species: Rattus norvegicus
Database: Enrichr library DrugMatrix
Set type: genes differentially expressed in rat or human cells and tissues after a compound
Resource: https://ntp.niehs.nih.gov/drugmatrix/

Up-regulated or higher (324):
A2m, Abhd17c, Abi1, Acadm, Acads, Ace, Acsl1, Acta2, Adam15, Adm, Adprs, Agrn, Agt, Akr1c14, Alcam, Aldh16a1, Ang, Ankrd13c, Anp32a, Anxa5, Apcs, Apoa1, Apoc1, Araf, Arfgef1,
Arl6ip5, Arpc1b, Atp2b1, Atp6v0b, Atp6v1f, Bag3, Baz1b, Bmp1, Brd2, Bzw1, C1h11orf98, Calm2, Canx, Ccdc51, Ccdc86, Ccl2, Ccn2, Ccng1, Cdc42, Cdh1, Cebpd, Cfl1, Chmp6, Cideb, Clcc1,
Cldn3, Cldnd1, Cnih4, Cog2, Col18a1, Col4a1, Cops9, Copz1, Coq4, Cox17, Cpd, Creld2, Csde1, Csrp1, Ctf1, Ctsh, Cxcl1, Cxcl9, Cxxc5, Cycs, Dars1, Ddi2, Ddx24, Dio3, Dkc1,
Dnajc3, Dohh, Dpyd, Dstn, Dus1l, Dusp22, Egfr, Eif2s1, Eif3a, Eif4ebp1, Eif5b-ps1, Emc3, Eml2, F5, Fads1, Fads3, Fam107b, Fam111a, Fam162a, Farsb, Fat1, Fetub, Fgb, Fhl2, Flna,
Fn1, Fxr2, Gadd45a, Gadd45gip1, Gc, Gda, Gfer, Gnpnat1, Gpnmb, Grn, Grpel1, Gstp1, Gtf2b, Havcr1, Hipk2, HIST1H4B, Hmox1, Hnrnpa1, Hp, Hspa5, Hspa8, Hspb8, Iftap, Irak1, Irf7,
Isy1, Isyna1, Itih3, Itm2c, Itprid2, Jtb, Kdelr1, Klf4, Kmt5a, Kmt5c, Lamp1, Lamp2, Lamtor1, Lcn2, Ldha, Lgals3, Litaf, LOC100910973, Lrrc42, Lsr, Lurap1l, Lypla2, Macir, Macroh2a1, Manf,
Map3k12, Mapk6, Mfn2, Mgst1, Mpp1, Mrpl17, Mrpl53, Mrps18b, Msmo1, Mterf4, Mtmr11, Mtmr9, Mtpn, Mxd4, Myo1b, Ndrg1, Ndufa5, Ndufb10, Nek9, Ninj1, Nit1, Nme1, Nop53, Npc2, Npm1,
Nr1h3, Olig1, Orai1, Orm1, Ostf1, P4ha2, Palm2akap2, Pdia3, Pdia4, Pdk2, Pdlim5, Pgk1, Pgrmc1, Phlda3, Pi4ka, Pigu, Pkp2, Plaat3, Plat, Pmvk, Pnrc1, Polr3a, Pon1, Ppp3ca, Prkci,
Psma4, Psma5, Psma6, Psmb3, Psmb7, Psmc2, Psmc5, Psmd4, Psme3, Psme4, Ptpn21, Ptprj, Pts, Pttg1ip, Rab11fip5, Rab8b, Rack1, Rars2, Rbm10, Rbpms, Retsat, Rfwd3, RGD1309362, RGD1565157, Rhoa,
Rhoc, Rnf10, Rnh1, Rpl10, Rpl10a, Rpl29, Rpl32, Rpl39, Rps10, Rps11, Rps15, Rps17, Rps3a, Rps5, Rps6, Rraga, Rsad2, S100a10, Sc5d, Sdc2, Sdf2l1, Sec11a, Sec11c, Selenow, Sephs2,
Serpina3c, Serpina3m, Serpina3n, Serpinb9, Sert1, Sertad2, Slc25a3, Slc27a2, Slc2a1, Slc31a2, Slc35e3, Slc3a2, Slc4a4, Smad5, Snrpel1, Sod2, Sox4, Srrm2, Srsf11, Srsf5, Stat3, Sub1, Sult1a1, Swi5, Tafazzin,
Tbca, Tecpr1, Tes, Timm8a1, Tm9sf4, Tmbim6, Tmed2, Tmed7, Tmed9, Tmem222, Tmem223, Tmem50a, Tnfrsf12a, Tnpo3, Tpp1, Tpt1, Trpc4ap, Tsc2, Tsn, Ttc1, Tuba1b, Tubb4b, Tubb5, Txndc12, Ube2g2,
Ube2j2, Ube2l6, Ubqln1, Uso1, Usp18, Usp3, Usp5, Vdac2, Vkorc1, Vps25, Vps29, Vps9d1, Vtn, Wbp1l, Wbp2, Wfdc2, Wsb2, Ybx1, Yme1l1, Ypel3, Zbtb7a, Zfp36l1, Znrf1, Zwint

Down-regulated or lower (276):
S100b, Gstm1, Gsta3, Slc39a4, Kgd4, Kcna2, Nqo1, Cox7b, Selenop, Hmga2, Wdr1, Mrfap1, Rbp1, F10, Tpm4, Dpp4, Skic8, Gclc, Pah, Trappc13, Ppp2cb, Dnaja2, Ddx21, Cox7a2l, Cnppd1, Jun,
Pitpnb, Lsm5, Cpb2, Sms, Tsen34, Rnf5, Ca2, Cyp2c6, Psmb4, Fmo5, Cdh17, Ndufb5, RGD1564906, Fbxl5, Ccdc28a, Col4a5, Srm, RGD1561181, Fam216a, Txnl4b, Acta1, Rmi1, Acaa2, Sft2d2, Nsmce1,
Ndufb11, Acadl, Scp2, Dlat, Serpina10, Psmd2, Bcap31, Sqor, Tomm20, Tfrc, Cmbl, Sypl1, Stard7, Cyp4f6, Ephx2, Mtus1, Tceal9, Ubl3, Brox, Bsg, Snw1, UGT1A6, Ccdc17, Cnn3, Yipf1,
Upb1, Popdc2, Fth1, Cela1, Ints14, Vmp1, Cln8, Pon2, Acaa1b, Gsta2, Tle5, Nnt, Banf1, Slc2a9, Rbbp7, Glb1, Ebpl, Snn, Ckap5, Nme2, Rnf130, Nr1h4, Tacr1, Prdx1, Reep6,
Cdc50a, Dsp, Tm4sf4, Gspt1, Hmgn3, Rps8, Tspan3, Nlgn2, Park7, Selenof, Cstb, Bri3, Tars1, C5h1orf174, Eif2b3, Macrod1, Adora3, Mbd3, Itpa, Epcam, Ugdh, Aldh3a2, Pecr, Osgin1, Gchfr,
Cp, Tmem128, Inhbe, Dync1i2, Man2a1, Ddx50, Alb, Copb2, Rpsa, Cfap20, Acot13, Mst1, Chchd3, Hsd17b6, Cyb5a, Pgap6, Cpn1, Arhgef7, Ahcy, Grhpr, Aifm1, Cr1l, Vdac3, Rexo2, Ptpn11,
Apoa2, Hnrnpk, Manba, Spp2, Tmod3, Clu, Gabarap, Rarres2, Pacc1, Hspe1, Lbp, Stx4, Apoe, Enpp3, Glod5, Prph, Stip1, Trak2, Rrp7a, Sdhd, Amfr, Resf1, Ugt2b15, Dis3l, Adss2,
C1qbp, Adtrp, Gpm6a, Mrps35, Dusp2, Xylb, Atp5f1c, Poglut1, Ubr7, Vps51, Arhgap8, Ppif, Cdo1, Pawr, Cavin3, Fam91a1, Gbe1, Rps20, C1s, Akr7a3, Azgp1, Hsbp1, Urah, Sorbs2, Sdhb,
Nptxr, Chd7, Rpl6, Rpl23, Akr1d1, Slc40a1, Nrep, Fez2, Skap2, Tent2, Tcp1, Il15, Stk10, Eif4e2, Nipsnap3a, Mrps33, Myh9, Gamt, Cisd1, Atp5mc2, Rpl12, Clta, Tst, Fkbp1a, Med20,
Pabir1, Perp, Slc38a4, Snx3, Cyp51, Rnase4, Mrpl28, Esd, Nudt21, Zfand6, Nedd4, Bkgd, Cyp2c22, HSD3B, Hmgn1, Slc6a18, LOC120101643, Cdk11bl1, Pcbp1, Bckdhb, Elp2, Baat, Ndufb8, Cd1d1, C13h1orf115,
Auh, Mrpl52, Fcf1, Slc19a1, Ctsl, C4bpa, Decr1, Armc10, Xpo1, Psmc1, Tmem147, Slc39a8, Nap1l4, Nr0b2, Ppp4r3a, Man2c1, Hnrnpm, Sf3b2, Commd8, Ssr2, Mtarc2, Txn1, Ephx1, Nfe2l2, Atp5mc3
